Organism: Homo sapiens
Source: Harmonizome dataset Carcinogenome Chemical Perturbation Carcinogenicity Signatures
Set type: small molecule perturbation
Association: gene-small molecule perturbation associations by differential expression of gene following small molecule perturbation
Measurement: gene expression by L1000 assay

Increased expression (18):
SSBP2, CBR3, IKBKE, HLA-DMA, PPARG, P4HTM, E2F2, MAMLD1, SNAP25, STXBP2, CARMIL1, CYCS, DCUN1D4, ADGRE5, PPP1R13B, STK10, DOK5, UQCRH

Decreased expression (16):
- CDC20 (cell division cycle 20)
- CNDP2 (carnosine dipeptidase 2)
- PCNA (proliferating cell nuclear antigen)
- ITGAE (integrin subunit alpha E)
- FASTKD5 (FASTK mitochondrial RNA regulator 5)
- IARS2 (isoleucyl-tRNA synthetase 2, mitochondrial)
- DNM1L (dynamin 1L)
- CD320 (CD320 molecule)
- CASP7 (caspase 7)
- HSD17B11 (hydroxysteroid 17-beta dehydrogenase 11)
- ZNF586 (zinc finger protein 586)
- EGF (epidermal growth factor)
- C2CD5 (C2 calcium dependent domain containing 5)
- RNF167 (ring finger protein 167)
- PLVAP (plasmalemma vesicle associated protein)
- SMURF2 (SMAD specific E3 ubiquitin protein ligase 2)

Gene set: CRCGN013_HEPG2_24H:J21
CH-223191 5.25 um perturbation at 24 h in HEPG2 (Carcinogenome)
